A549 ENMD-2076 10UM 24H
Homo sapiens, Enrichr library Sciplex Drug Perturbation Signatures 2025

Set type: genes differentially expressed after treatment with a drug or compound
Resource: https://jaspar.elixir.no/

Up-regulated or higher (499):
AAK1, AARS1, ABCB10, ABCC1, ABCC2, ABCC4, ABHD12, ABHD2, ABHD3, ABTB3, ACACA, ACD, ACSL3, ACSL4, ACSS2, ACTR1A, ACYP2, ADAM9, ADIPOR2, AFF1, AGO4, AHCYL1, AHCYL2, AKAP13, AKR1A1,
AKR1C1, AKR1C2, AKR1C3, AKT3, ALCAM, ALDH1A1, ALDH3A1, ALDH3B1, AMBRA1, ANK3, ANKRA2, ANKRD27, ANKS1B, ANXA13, AP1M2, AP5Z1, APP, ARB2A, ARHGAP18, ARHGAP5, ARL15, ARRB2, ARSL, ATG10, ATOSA,
ATP6V0A1, ATP6V0D1, ATP6V1C1, ATP9A, AUH, AUTS2, BABAM2, BAX, BAZ2B, BCAR3, BCAS3, BCL2L1, BCL2L13, BCL7A, BHLHE40, BICDL1, BICRAL, BRWD1, BTBD9, CA12, CADM2, CALCOCO2, CAMK1D, CAMK2D, CAMKMT,
CATSPERE, CBFA2T2, CCND3, CCNG1, CCSER2, CDC42BPA, CDIN1, CDK6, CDPF1, CEACAM1, CENPB, CEP112, CEP164, CERS6, CERT1, CHCHD3, CHD9, CHGB, CHORDC1, CLCN7, CLHC1, CLIP2, CLMN, COL27A1, COL4A3,
COL4A5, CORO1B, CORO1C, COX4I1, CPEB4, CRADD, CRTC3, CST3, CTDSPL, CTSD, CTSL, CTSS, CUEDC1, CXXC1, CYB5B, CYFIP2, CYRIB, DBI, DCAF5, DCLK2, DDB2, DENND2B, DENND5A, DEPTOR, DGLUCY,
DHCR24, DHCR7, DIP2B, DIPK1A, DMXL2, DNAH14, DNHD1, DPP8, DPYSL2, DRAM1, DST, DSTN, DUSP16, DYNC1LI2, EBF1, ECE1, EEA1, EIF3A, EIF3E, EIF4G3, ELF3, ELOVL6, EMP3, ENAH, EPB41,
EPB41L1, EPHX1, ERN1, ESCO1, ETFA, ETV6, EXOC6B, EYA4, FADS2, FAF1, FAM168A, FASN, FBXL17, FBXL20, FBXW4, FCHSD2, FDFT1, FDPS, FGD4, FGL1, FHIT, FMNL2, FOXA1, FOXN3, FOXO3,
FRMD5, FTH1, FTL, GATAD2B, GCC2, GCLC, GCLM, GCNT3, GDF15, GIPC1, GK5, GLIS3, GNAQ, GPCPD1, GPD2, GPHN, GPR135, GPRIN3, GPX2, GRIN2B, GRN, GSR, GULP1, HECTD4, HELZ,
HEXA, HIBCH, HIF1A, HKDC1, HMGCS1, HS1BP3, HSD17B12, HSD17B14, HTATIP2, IDE, IDH1, IDI1, IGF2R, IL6R, IMMP2L, INSIG1, ITFG1, ITGB1BP1, ITGB5, ITM2B, ITM2C, ITPR2, ITSN2, JMJD1C, JUP,
KAT6B, KCNE4, KDM4C, KDM6A, KIAA0319, KIF3C, KLHL24, KLHL5, KMT2C, KRT19, KYAT1, LDAH, LDLR, LGALS8, LIPH, LITAF, LMBR1, LOC112694756, LPIN1, LRIG3, LRMDA, LRP1B, LTBR, MALT1, MAML2,
MAP1B, MAP2K2, MAP2K5, MAP3K8, MAST4, MBNL1, MDM2, MEGF9, MFSD6, MGST1, MICU1, MLLT10, MLPH, MLXIP, MPG, MPZL1, MRPS21, MRTFB, MSI2, MSMO1, MTHFR, MTPN, MUSK, MVD, MVP,
N4BP2L2, NAMPT, NBEA, NBR1, NCOA2, NEK8, NFAT5, NPEPPS, NQO1, NR5A2, NR6A1, NRCAM, NRG1, NRIP1, NSD1, NSMCE2, NT5C2, NTN4, OPTN, OSBPL1A, OSBPL9, OSGIN2, PACS1, PAPPA, PARD3B,
PARD6B, PBX1, PCCA, PCDH9, PCDHB16, PCED1B, PCLO, PDCD6IP, PDGFD, PDLIM1, PDZD8, PELI2, PERP, PGRMC2, PHGDH, PHLDA3, PICALM, PIK3CA, PIP4K2A, PKD1L2, PLCB1, PLCD3, PLEKHA6, PLPP1, PNPLA8,
POLH, PPM1B, PPM1H, PPP1CB, PPP1R9A, PPP6R2, PRDX1, PRG2, PRKCA, PRKD1, PRKN, PRPSAP2, PRXL2A, PSME4, PTMS, PTP4A2, PTPN3, PTPRA, PTPRJ, PTPRK, PTPRM, R3HDM2, RAB11FIP1, RAB29, RAB3B,
RABGAP1, RALGAPA2, RAPGEF1, RARB, RASSF3, RBCK1, RBM47, RBPMS, RDH10, REV3L, RFX7, RIPK2, RNF103-CHMP3, RNF115, RNF19A, RNF217, RNF43, RORA, RPL13A, RPL15, RPL28, RPL37A, RPL7, RPL8, RPLP0,
RPLP1, RPLP2, RPP38, RPS11, RPS12, RPS17, RPS18, RPS19, RPS2, RPS23, RPS27, RPS6, RTF1, S100A6, SAMD12, SCAF4, SCD, SCGB1D1, SCGB2B2, SCYL3, SEL1L3, SFTPA2, SFXN4, SH3PXD2A, SH3RF1,
SLC15A4, SLC17A5, SLC2A6, SLC35F3, SLC38A6, SLC38A7, SLC6A6, SLC7A11, SLFN5, SMAD3, SMIM14, SMURF1, SMYD3, SOS1, SP100, SPAG9, SPAST, SPATS2L, SPECC1, SPIRE1, SQLE, SQSTM1, SREBF2, SSH2, STAT3,
STK39, STOM, STXBP1, SUMF2, SVIL, SYNE2, SYNGR2, SYNJ2, SYT1, TAPBP, TAX1BP1, TBC1D4, TBC1D5, TBL1XR1, THSD4, THSD7A, TIGAR, TJP3, TKT, TLE1, TM7SF2, TM7SF3, TMEM135, TMEM144, TMEM156,
TMEM178B, TMEM181, TNFRSF10B, TP53INP1, TPD52, TPD52L1, TRAPPC1, TRIB3, TRIM24, TRIM44, TRIML2, TRIO, TRPM7, TSKU, TSPAN15, TTC1, TTC28, TTC7B, TXN2, TXNRD1, UBC, UBE2H, UBL4A, UBN1, UBQLN1,
UGDH, UPF3B, URGCP, USP40, UTRN, UVRAG, VAV3, VDAC2, VEGFB, VPS13B, VPS13C, VPS39, WDR59, WNT7B, YIF1B, ZDHHC13, ZFP36L1, ZKSCAN1, ZMYM4, ZNF217, ZNF514, ZNF780B, ZSWIM5, ZYG11B

Down-regulated or lower (500):
AAGAB, ABCC3, ABI2, ABR, ACTG1, ACTN4, ACTR2, AFG2A, AGO2, AGPAT5, AGR2, AKAP10, AKAP9, AKR1B10, ANAPC5, ANKRD11, ANKRD44, ANP32B, ANXA11, ANXA2, AOPEP, ARHGAP11B, ARHGAP26, ARHGAP32, ARHGEF11,
ARHGEF28, ARID1A, ARID1B, ARIH1, ARL4C, ARRB1, ASPH, ASPM, ATAD2, ATAD5, ATP2A2, ATP2B1, ATP2B4, ATXN2, AXL, B4GALT1, BASP1, BAZ1B, BBX, BDP1, BICC1, BIRC6, BMP6, BNIP2, BRCA1,
BRCA2, BRIP1, BTAF1, C5, CACNA1D, CALM1, CALM2, CALR, CALU, CAMK2G, CANX, CCAR1, CCDC14, CCDC88A, CCNI, CCT3, CCT4, CCT7, CD109, CD44, CDC123, CDC27, CENPE, CENPF, CENPK,
CEP128, CEP350, CEP95, CFAP36, CKAP4, CKAP5, CLDN2, CMSS1, CNTN1, CNTNAP3B, COA1, COL5A2, COMMD1, COMT, COPA, COPB1, CPLX2, CPSF3, CRIM1, CSE1L, CSGALNACT1, CSNK1A1, CSNK2A2, CTBP2, CTDSPL2,
CUX1, CYP24A1, DAPK1, DCBLD2, DDX27, DDX46, DDX56, DENND5B, DGKD, DHDDS, DHTKD1, DIAPH1, DIAPH3, DIS3L2, DNAAF5, DNAJC22, DNAJC5, DOCK5, DPY19L1, DSG2, DYNC1H1, ECT2, EFNA5, EHBP1, ELF2,
EML4, ENO1, EPN2, ETF1, EVA1C, EXT1, FAF2, FAM107B, FAM222B, FANCA, FANCC, FANCI, FANCL, FBXO17, FCGBP, FGA, FGB, FGD6, FLNA, FLNB, FN1, FOXP1, FRMD3, FRYL, FUS,
GABRB3, GALNT10, GALNT15, GAPDH, GATAD2A, GFPT1, GINS1, GLG1, GNB1, GNPDA1, GOLGA3, GON4L, GPAT3, GPC6, GPRC5A, GRAMD1A, GRAMD1B, GTF2I, H4C3, HACD2, HAT1, HDLBP, HMMR, HNRNPC, HNRNPU,
HNRNPUL1, HOOK3, HP1BP3, HSDL2, HSP90AA1, HSP90AB1, HSP90B1, HSPA9, ICE2, IGBP1, IGF1R, IGFBP3, IGFBP4, INPP4B, INTS2, INTS7, INTS8, IPO11, IPO7, IPO9, ITCH, ITGA3, ITGAV, ITGB1, JAG1,
KANK1, KANSL1, KATNBL1, KCNT2, KDM2A, KDM5B, KHDC4, KIF11, KIF13A, KIF13B, KIF14, KIF18B, KIF4A, KIFC3, KLF13, KMT5B, KNTC1, KPNA2, KPNA3, KPNB1, KRT7, KRT8, KRT81, KTN1, KYNU,
LAMB1, LARP4B, LARS1, LDHA, LGR4, LIMCH1, LINGO2, LPGAT1, LPP, LRIF1, LRP11, LRP6, LSM14A, LUC7L3, MAP3K20, MAP7, MARCHF7, MBD4, MCM4, MED13L, MELK, MIS18BP1, MKI67, MORC4, MPHOSPH9,
MPRIP, MRTFA, MTCL1, MTHFD1L, MTUS1, MUC5AC, MUC5B, MYO10, MYO19, MYO1E, MYO5C, MYOF, NAA25, NAP1L1, NBAS, NCAPD2, NCAPG2, NCEH1, NCOA3, NECTIN2, NEIL3, NFATC2IP, NFIA, NHSL1, NIPBL,
NOP58, NOSTRIN, NPAS2, NR1D2, NRF1, NRP1, NSD3, NUCKS1, NUP107, NUP160, NUP98, OGA, ORC3, P4HA1, P4HB, PAQR5, PCBP2, PCSK6, PDE10A, PDE4B, PDE4D, PDIA3, PDIA6, PDLIM5, PECR,
PER2, PHACTR2, PHC3, PHLPP1, PHYKPL, PIGN, PIGU, PITPNA, PKM, PKP4, PLAUR, PLCB4, PLEC, PLEKHG2, PLEKHH2, PM20D1, PMEPA1, POLA1, POLK, POLR2A, POLR2L, POM121, PON2, POTEF, PPFIA1,
PPIB, PPM1G, PPP2R5C, PPP3CA, PPP6R3, PRC1, PRIM2, PRKCSH, PRKD2, PRKDC, PRMT3, PRMT7, PROCR, PRPF40A, PRPF8, PRR11, PRRC2B, PRRC2C, PRTG, PSD3, PTGES3, PTPN11, PTPN12, PUM1, PYGB,
QSER1, R3HDM1, RAB10, RAB1A, RAB31, RAB3GAP1, RALGPS2, RALY, RAP1B, RBFOX2, RBFOX3, RBL1, RBM33, RBM39, RBMX, REEP3, RFWD3, RHOA, RHOBTB1, RNASE12, RNASE3, RNF149, RNPS1, ROBO1, ROCK2,
RPAP2, RPRD2, RRBP1, RSRC1, RTN4, RTTN, S100A10, SBNO1, SCAF11, SEL1L, SEMA3C, SEPTIN6, SEPTIN9, SERPINE1, SETX, SF3B3, SFPQ, SFXN5, SH2D4A, SH3D19, SKIL, SLC12A2, SLC22A3, SLC25A2, SLC30A6,
SLC36A4, SMAD2, SMC4, SMG1, SMOC1, SMOX, SNAP25, SNRNP200, SNX29, SPATS2, SPICE1, SPTBN1, SRPK1, SRRM2, SSH1, ST6GAL2, STIP1, STXBP4, SUPT5H, SYAP1, TACC2, TAF15, TAF2, TANK, TAOK1,
TASOR2, TBC1D22A, TBC1D8, TBCD, TCF12, TCF7L2, TGFBI, TGFBR2, TGM2, TGOLN2, THADA, THOC2, THRB, TJP1, TLN1, TM4SF1, TMEM87A, TMOD3, TMPO, TMSB4X, TNPO1, TOP2A, TP63, TPI1, TPM1,
TPM3, TPM4, TPR, TPT1, TPX2, TRAF3, TSPAN14, TUBA1B, TUBB, TUFM, TUT4, UBASH3B, UBE2E2, UBE2G1, UBE2K, UBE2R2, UBTF, UGGT1, UNC13B, UNC5D, USP14, USP36, USP9X, UTP6, VASP,
VCAN, VCL, VEZT, VKORC1L1, VMP1, VPS72, VTI1A, WDHD1, WDR44, WDR62, WWC1, XIAP, XPNPEP3, XPO7, YWHAE, YWHAZ, ZC3HAV1, ZEB1, ZER1, ZFYVE9, ZMYM2, ZNF609, ZNF638, ZRANB3, ZZEF1
